CPC006 HCT116 6H-inhibitor bec hydrochloride-80.0
Homo sapiens, Enrichr library LINCS L1000 Chem Pert

Set type: genes differentially expressed after treatment with a drug or compound
Resource: https://clue.io/

Up-regulated or higher (57):
- ADAM20 (ADAM metallopeptidase domain 20)
- ADGRB1 (adhesion G protein-coupled receptor B1)
- ALDH6A1 (aldehyde dehydrogenase 6 family member A1)
- APBB2 (amyloid beta precursor protein binding family B member 2)
- ARL2BP (ARF like GTPase 2 binding protein)
- BAHD1 (bromo adjacent homology domain containing 1)
- BTF3P11 (basic transcription factor 3 pseudogene 11)
- C11orf24 (chromosome 11 open reading frame 24)
- CALCB (calcitonin related polypeptide beta)
- CALCRL (calcitonin receptor like receptor)
- CAPRIN2 (caprin family member 2)
- CAT (catalase)
- CD53 (CD53 molecule)
- CDK6 (cyclin dependent kinase 6)
- CLDN15 (claudin 15)
- CLDN7 (claudin 7)
- CNOT4 (CCR4-NOT transcription complex subunit 4)
- COL18A1 (collagen type XVIII alpha 1 chain)
- CTRB2 (chymotrypsinogen B2)
- DLEC1 (DLEC1 cilia and flagella associated protein)
- DNAJB4 (DnaJ heat shock protein family (Hsp40) member B4)
- DNAJC4 (DnaJ heat shock protein family (Hsp40) member C4)
- DNASE1L1 (deoxyribonuclease 1 like 1)
- DOCK6 (dedicator of cytokinesis 6)
- DPT (dermatopontin)
- DTX3 (deltex E3 ubiquitin ligase 3)
- EFNA5 (ephrin A5)
- ELOVL6 (ELOVL fatty acid elongase 6)
- ERG28 (ergosterol biosynthesis 28 homolog)
- ESR1 (estrogen receptor 1)
- FXR1 (FMR1 autosomal homolog 1)
- GABRP (gamma-aminobutyric acid type A receptor subunit pi)
- GDI2 (GDP dissociation inhibitor 2)
- GNAI3 (G protein subunit alpha i3)
- GNAS (GNAS complex locus)
- GNAT1 (G protein subunit alpha transducin 1)
- GNL3L (G protein nucleolar 3 like)
- HEBP1 (heme binding protein 1)
- HLF (HLF transcription factor, PAR bZIP family member)
- HLTF (helicase like transcription factor)
- HNRNPL (heterogeneous nuclear ribonucleoprotein L)
- IFNA2 (interferon alpha 2)
- INHBE (inhibin subunit beta E)
- INPP1 (inositol polyphosphate-1-phosphatase)
- KIAA0753 (KIAA0753)
- KIF5C (kinesin family member 5C)
- LPGAT1 (lysophosphatidylglycerol acyltransferase 1)
- NAXD (NAD(P)HX dehydratase)
- OLFML2B (olfactomedin like 2B)
- PEG3 (paternally expressed 3)
- PLA2G15 (phospholipase A2 group XV)
- PMS2P3 (PMS1 homolog 2, mismatch repair system component pseudogene 3)
- PSMD4 (proteasome 26S subunit ubiquitin receptor, non-ATPase 4)
- QTGAL (queuosine-tRNA galactosyltransferase)
- STAMBP (STAM binding protein)
- SZRD1 (SUZ RNA binding domain containing 1)
- TCF12 (transcription factor 12)

Down-regulated or lower (91):
AASS, ABCA5, ABCA6, ABCF2, AIF1, ALG12, ANK2, ANKRD27, AOX1, AP2S1, APPBP2, ARF6, ARHGAP11A, ARL3, ASCL1, ASGR1, ATN1, B3GNT3, BTBD7, BTN3A1, CD84, CERK, CHAC1, COPS7B, COPS8,
COPZ1, COX7C, CTSL, DAXX, DKFZP434A062, DNAJB4, DRAP1, DTNA, ECPAS, EFCAB11, EPAS1, FGA, FGF18, FLAD1, GABPB1, GNG5, H2BC8, IDS, IDUA, ITGB5, KCND3, KCNK15, KIF18B, KLHDC8A, LINC01565,
LRPAP1, LRTM1, LSR, MPZL1, MSX1, MTHFD2, MYCBP2, NPEPL1, NRXN2, NTRK2, OXCT1, PARD3, PCBD1, PDK3, PGAM1, PGM5, PHKA1, PKLR, PPP1R14B, PPWD1, PRPF4, PRR5, PRUNE1, PSG1, PSMD10,
REEP4, RENBP, SNHG20, TAPBPL, TBC1D1, TBC1D31, TM4SF1, TMCO1, TNPO2, TOMM34, TP53BP2, TUBB6, UBR7, USP15, WNT7A, ZNF862
